Organism: Homo sapiens
Source: Enrichr library LINCS L1000 Chem Pert
Set type: genes differentially expressed after treatment with a drug or compound
Resource: https://clue.io/

Up-regulated or higher (53):
ARL4A, EDA, USP14, HSPA13, GNL3L, HMOX1, CNOT6, APOE, PLEKHH3, FOXC2, DNAI2, DDX18, KBTBD2, BNC2, COMMD8, PTK2B, CEP164, AMDHD2, HUS1, HDGFL3, COL4A3, UBQLN2, CD81, FOXM1, SMC1A,
PLPBP, ZNF669, PKLR, CASKIN2, KCNK7, ARHGDIA, PROS1, ADGRE5, EP300, HGD, CLN3, EAF2, SYNGR3, APBB2, CDC42EP4, VAMP3, MSX1, ANKRD12, AOX1, ARPC2, DSN1, ADH5, CRIPT, CNPPD1, ATP2B2,
MYO1F, FBXO24, ERGIC3

Down-regulated or lower (59):
- KYAT3 (kynurenine aminotransferase 3)
- RAB27A (RAB27A, member RAS oncogene family)
- GFI1B (growth factor independent 1B transcriptional repressor)
- KIFBP (kinesin family binding protein)
- RSRP1 (arginine and serine rich protein 1)
- HCG4 (HLA complex group 4)
- DPY19L2P2 (DPY19L2 pseudogene 2)
- CYB5B (cytochrome b5 type B)
- DUSP3 (dual specificity phosphatase 3)
- CCDC33 (coiled-coil domain containing 33)
- BAD (BCL2 associated agonist of cell death)
- CD80 (CD80 molecule)
- KPLCE (KPRP N-terminal and LCE C-terminal like protein)
- RPN1 (ribophorin I)
- GATA3 (GATA binding protein 3)
- HGFAC (HGF activator)
- DEGS1 (delta 4-desaturase, sphingolipid 1)
- ARHGDIB (Rho GDP dissociation inhibitor beta)
- ARL6IP4 (ARF like GTPase 6 interacting protein 4)
- CFLAR (CASP8 and FADD like apoptosis regulator)
- CEP104 (centrosomal protein 104)
- GNB5 (G protein subunit beta 5)
- AHCYL2 (adenosylhomocysteinase like 2)
- ABHD5 (abhydrolase domain containing 5, lysophosphatidic acid acyltransferase)
- C2CD2 (C2 calcium dependent domain containing 2)
- NMI (N-myc and STAT interactor)
- BZW1 (basic leucine zipper and W2 domains 1)
- DNPH1 (2'-deoxynucleoside 5'-phosphate N-hydrolase 1)
- OXA1L (OXA1L mitochondrial inner membrane insertase)
- CD47 (CD47 molecule)
- STX1A (syntaxin 1A)
- CYP1A1 (cytochrome P450 family 1 subfamily A member 1)
- GNAQ (G protein subunit alpha q)
- GABBR1 (gamma-aminobutyric acid type B receptor subunit 1)
- STAT5B (signal transducer and activator of transcription 5B)
- ST3GAL5 (ST3 beta-galactoside alpha-2,3-sialyltransferase 5)
- CLEC5A (C-type lectin domain containing 5A)
- LRRC41 (leucine rich repeat containing 41)
- BAHCC1 (BAH domain and coiled-coil containing 1)
- KNOP1 (lysine rich nucleolar protein 1)
- ATP2A3 (ATPase sarcoplasmic/endoplasmic reticulum Ca2+ transporting 3)
- CNTLN (centlein)
- HYOU1 (hypoxia up-regulated 1)
- NPR2 (natriuretic peptide receptor 2)
- SNCA (synuclein alpha)
- DAXX (death domain associated protein)
- ALDH6A1 (aldehyde dehydrogenase 6 family member A1)
- PPAT (phosphoribosyl pyrophosphate amidotransferase)
- GNG11 (G protein subunit gamma 11)
- LRRC15 (leucine rich repeat containing 15)
- ACYP2 (acylphosphatase 2)
- GRIN1 (glutamate ionotropic receptor NMDA type subunit 1)
- GRK3 (G protein-coupled receptor kinase 3)
- ASB1 (ankyrin repeat and SOCS box containing 1)
- DHX9 (DExH-box helicase 9)
- IKBKB (inhibitor of nuclear factor kappa B kinase subunit beta)
- TIMM17B (translocase of inner mitochondrial membrane 17B)
- OXCT1 (3-oxoacid CoA-transferase 1)
- LSM14A (LSM14A mRNA processing body assembly factor)

Gene list: CPC014 MCF7 24H-st4062971-10.0
